Organism: Homo sapiens
Source: Harmonizome dataset CMAP Signatures of Differentially Expressed Genes for Small Molecules
Set type: small molecule perturbation
Association: gene-small molecule associations by differential expression of gene following small molecule perturbation
Measurement: gene expression by microarray

Increased expression (98):
- ABCG4 (ATP binding cassette subfamily G member 4)
- ACAA2 (acetyl-CoA acyltransferase 2)
- ADARB1 (adenosine deaminase RNA specific B1)
- ADK (adenosine kinase)
- ALOX5AP (arachidonate 5-lipoxygenase activating protein)
- ANKRD12 (ankyrin repeat domain 12)
- APBB2 (amyloid beta precursor protein binding family B member 2)
- ARHGEF4 (Rho guanine nucleotide exchange factor 4)
- ATP6V0A1 (ATPase H+ transporting V0 subunit a1)
- ATP8B1 (ATPase phospholipid transporting 8B1)
- AXIN1 (axin 1)
- B3GNT4 (UDP-GlcNAc:betaGal beta-1,3-N-acetylglucosaminyltransferase 4)
- BBS10 (Bardet-Biedl syndrome 10)
- BCAS4 (breast carcinoma amplified sequence 4)
- BLTP1 (bridge-like lipid transfer protein family member 1)
- BMP1 (bone morphogenetic protein 1)
- CDK19 (cyclin dependent kinase 19)
- CELSR2 (cadherin EGF LAG seven-pass G-type receptor 2)
- CLIP2 (CAP-Gly domain containing linker protein 2)
- CNGB3 (cyclic nucleotide gated channel subunit beta 3)
- CNNM4 (cyclin and CBS domain divalent metal cation transport mediator 4)
- CNOT8 (CCR4-NOT transcription complex subunit 8)
- COX6A2 (cytochrome c oxidase subunit 6A2)
- CRYBB2P1 (crystallin beta B2 pseudogene 1)
- CSNK1E (casein kinase 1 epsilon)
- CYP3A43 (cytochrome P450 family 3 subfamily A member 43)
- DDX60 (DExD/H-box helicase 60)
- DGCR11 (DiGeorge syndrome critical region gene 11)
- DHRS2 (dehydrogenase/reductase 2)
- DNAJB9 (DnaJ heat shock protein family (Hsp40) member B9)
- DUS2 (dihydrouridine synthase 2)
- EGR1 (early growth response 1)
- ELK1 (ETS transcription factor ELK1)
- EP300 (EP300 lysine acetyltransferase)
- GLG1 (golgi glycoprotein 1)
- GOSR2 (golgi SNAP receptor complex member 2)
- GRM6 (glutamate metabotropic receptor 6)
- HERPUD1 (homocysteine inducible ER protein with ubiquitin like domain 1)
- HFE (homeostatic iron regulator)
- ICAM1 (intercellular adhesion molecule 1)
- IKBKB (inhibitor of nuclear factor kappa B kinase subunit beta)
- KCNJ5 (potassium inwardly rectifying channel subfamily J member 5)
- KIR2DL5A (killer cell immunoglobulin like receptor, two Ig domains and long cytoplasmic tail 5A)
- KLHL3 (kelch like family member 3)
- KPTN (kaptin, actin binding protein)
- LOC647070
- LRFN4 (leucine rich repeat and fibronectin type III domain containing 4)
- LUZP4 (leucine zipper protein 4)
- MADCAM1 (mucosal vascular addressin cell adhesion molecule 1)
- MANBA (mannosidase beta)
- MAP1S (microtubule associated protein 1S)
- MAP7 (microtubule associated protein 7)
- MINDY1 (MINDY lysine 48 deubiquitinase 1)
- MINDY3 (MINDY lysine 48 deubiquitinase 3)
- MTMR11 (myotubularin related protein 11)
- MTRF1L (mitochondrial translation release factor 1 like)
- MVK (mevalonate kinase)
- NADK (NAD kinase)
- NCBP3 (nuclear cap binding subunit 3)
- NHLRC2 (NHL repeat containing 2)
- NXPH3 (neurexophilin 3)
- OR1F1 (olfactory receptor family 1 subfamily F member 1)
- PGC (progastricsin)
- PHKB (phosphorylase kinase regulatory subunit beta)
- PJA2 (praja ring finger ubiquitin ligase 2)
- POTEKP (POTE ankyrin domain family member K, pseudogene)
- PRKAA2 (protein kinase AMP-activated catalytic subunit alpha 2)
- PROCR (protein C receptor)
- PRR5 (proline rich 5)
- PTGDS (prostaglandin D2 synthase)
- RB1CC1 (RB1 inducible coiled-coil 1)
- RHOQ (ras homolog family member Q)
- RIOK3 (RIO kinase 3)
- SH2D1A (SH2 domain containing 1A)
- SIGLEC6 (sialic acid binding Ig like lectin 6)
- SIRT3 (sirtuin 3)
- SLC5A5 (solute carrier family 5 member 5)
- SMG7 (SMG7 nonsense mediated mRNA decay factor)
- SPRR1A (small proline rich protein 1A)
- SRPK3 (SRSF protein kinase 3)
- SSBP2 (single stranded DNA binding protein 2)
- TARBP1 (tRNA guanosine 2 -O-methyltransferase TARBP1)
- TFPI2 (tissue factor pathway inhibitor 2)
- TINF2 (TERF1 interacting nuclear factor 2)
- TMEM74B (transmembrane protein 74B)
- TNFSF9 (TNF superfamily member 9)
- TPRA1 (transmembrane protein adipocyte associated 1)
- TRIM45 (tripartite motif containing 45)
- UPK1B (uroplakin 1B)
- USF2 (upstream transcription factor 2, c-fos interacting)
- USP34 (ubiquitin specific peptidase 34)
- VPS13D (vacuolar protein sorting 13 homolog D)
- VSNL1 (visinin like 1)
- WDR62 (WD repeat domain 62)
- WIPI2 (WD repeat domain, phosphoinositide interacting 2)
- ZC3H7B (zinc finger CCCH-type containing 7B)
- ZNF710 (zinc finger protein 710)
- ZNF721 (zinc finger protein 721)

Decreased expression (100):
- DPP3 (dipeptidyl peptidase 3)
- BYSL (bystin like)
- BCKDHA (branched chain keto acid dehydrogenase E1 subunit alpha)
- RIDA (reactive intermediate imine deaminase A)
- H2BC12L (H2B clustered histone 12 like)
- ASB6 (ankyrin repeat and SOCS box containing 6)
- HMGB3P1 (high mobility group box 3 pseudogene 1)
- OSGEP (O-sialoglycoprotein endopeptidase)
- LYPD1 (LY6/PLAUR domain containing 1)
- HOOK2 (hook microtubule tethering protein 2)
- SCAMP5 (secretory carrier membrane protein 5)
- SCRN1 (secernin 1)
- HELLS (helicase, lymphoid specific)
- ZNF696 (zinc finger protein 696)
- VPS33A (VPS33A core subunit of CORVET and HOPS complexes)
- PLEKHO2 (pleckstrin homology domain containing O2)
- CHML (CHM like Rab escort protein)
- EMC9 (ER membrane protein complex subunit 9)
- VPS37B (VPS37B subunit of ESCRT-I)
- CD151 (CD151 molecule (Raph blood group))
- OSGEPL1 (O-sialoglycoprotein endopeptidase like 1)
- KIN (Kin17 DNA and RNA binding protein)
- PIK3CA (phosphatidylinositol-4,5-bisphosphate 3-kinase catalytic subunit alpha)
- STT3A (STT3 oligosaccharyltransferase complex catalytic subunit A)
- CDT1 (chromatin licensing and DNA replication factor 1)
- PPP4C (protein phosphatase 4 catalytic subunit)
- FAF1 (Fas associated factor 1)
- HLA-J (major histocompatibility complex, class I, J (pseudogene))
- INTS12 (integrator complex subunit 12)
- RTCB (RNA 2',3'-cyclic phosphate and 5'-OH ligase)
- MT1HL1 (metallothionein 1H like 1)
- PAK6 (p21 (RAC1) activated kinase 6)
- EXOC5 (exocyst complex component 5)
- CAPG (capping actin protein, gelsolin like)
- TRIM58 (tripartite motif containing 58)
- AAMP (angio associated migratory cell protein)
- SECTM1 (secreted and transmembrane 1)
- H2BC10 (H2B clustered histone 10)
- STIMATE (STIM activating enhancer)
- FADD (Fas associated via death domain)
- H2BC7 (H2B clustered histone 7)
- ZBED1 (zinc finger BED-type containing 1)
- ERCC2 (ERCC excision repair 2, TFIIH core complex helicase subunit)
- GCC2 (GRIP and coiled-coil domain containing 2)
- H2AC14 (H2A clustered histone 14)
- NRBP1 (nuclear receptor binding protein 1)
- YJU2B (YJU2 splicing factor homolog B)
- IFIT1 (interferon induced protein with tetratricopeptide repeats 1)
- SSNA1 (SS nuclear autoantigen 1)
- TICAM1 (TIR domain containing adaptor molecule 1)
- PYCR3 (pyrroline-5-carboxylate reductase 3)
- FXN (frataxin)
- AKTIP (AKT interacting protein)
- EFNA3 (ephrin A3)
- ZSCAN9 (zinc finger and SCAN domain containing 9)
- IGF2BP2 (insulin like growth factor 2 mRNA binding protein 2)
- CTSF (cathepsin F)
- TSG101 (tumor susceptibility 101)
- RIC8A (RIC8 guanine nucleotide exchange factor A)
- NMD3 (NMD3 ribosome export adaptor)
- KRT34 (keratin 34)
- HOXB13 (homeobox B13)
- SNRPC (small nuclear ribonucleoprotein polypeptide C)
- NUDT1 (nudix hydrolase 1)
- SIGLEC15 (sialic acid binding Ig like lectin 15)
- TNNT1 (troponin T1, slow skeletal type)
- SIX1 (SIX homeobox 1)
- KYAT1 (kynurenine aminotransferase 1)
- PIN1 (peptidylprolyl cis/trans isomerase, NIMA-interacting 1)
- CLASRP (CLK4 associating serine/arginine rich protein)
- SLC27A5 (solute carrier family 27 member 5)
- DYRK3 (dual specificity tyrosine phosphorylation regulated kinase 3)
- ACTG2 (actin gamma 2, smooth muscle)
- USP5 (ubiquitin specific peptidase 5)
- PUS1 (pseudouridine synthase 1)
- CDCA3 (cell division cycle associated 3)
- NOD1 (nucleotide binding oligomerization domain containing 1)
- PRKAG1 (protein kinase AMP-activated non-catalytic subunit gamma 1)
- PES1 (pescadillo ribosomal biogenesis factor 1)
- CFAP298 (cilia and flagella associated protein 298)
- GPATCH1 (G-patch domain containing 1)
- FZD2 (frizzled class receptor 2)
- TSR2 (TSR2 ribosome maturation factor)
- SURF2 (surfeit 2)
- AP1B1 (adaptor related protein complex 1 subunit beta 1)
- NADSYN1 (NAD synthetase 1)
- NINJ1 (ninjurin 1)
- POLD1 (DNA polymerase delta 1, catalytic subunit)
- UBAC1 (UBA domain containing 1)
- ARHGAP10 (Rho GTPase activating protein 10)
- SEZ6L2 (seizure related 6 homolog like 2)
- SLC29A3 (solute carrier family 29 member 3)
- SIGIRR (single Ig and TIR domain containing)
- ZNRD2 (zinc ribbon domain containing 2)
- AURKAIP1 (aurora kinase A interacting protein 1)
- MRPL4 (mitochondrial ribosomal protein L4)
- MRPL40 (mitochondrial ribosomal protein L40)
- PSMC4 (proteasome 26S subunit, ATPase 4)
- GSTZ1 (glutathione S-transferase zeta 1)
- KIF18A (kinesin family member 18A)

Gene set: pyrimethamine-1894
